# Differential Atra Treated Hl-60 GSE93996 1

Organism: Homo sapiens
Source: Enrichr library RNAseq Automatic GEO Signatures Human
Set type: genes differentially expressed between conditions of a GEO RNA-seq study

Up-regulated or higher (250):
ADAM28 ADCY4 ADGRE3 ADGRG5 ADORA2A AGO1 ALOX5AP ALS2CL ANKRD22 APBB1IP APLP2 APOBR ARAP3 ARHGAP12 ARHGAP9 ARRB1 ARSA ASB2 ATG2A ATOSB B3GNT8 B4GALT5 BATF2 BCL2A1 BNIP3P41
BPI BST1 BTG2 C1RL CACNA1E CACNA2D4 CAMKK1 CAPN3 CASS4 CCL2 CCL22 CCR1 CCR3 CD101 CD1D CD300A CD300C CD300LB CD36 CD38 CD53 CEACAM1 CEACAM4 CFP CHST15
CLEC10A CLEC7A CLSTN3 CNPY3 COL9A2 CR1 CREG1 CSF1R CSF3R CSGALNACT1 CTSD CXCL8 CYBA CYBB CYP4F3 DAAM2 DAPK2 DAPP1 DBNL DDX60L DHRS9 DNMT3A DOCK10 DOK2 DPY19L3
DSE DTX4 DUSP6 EGR3 EHD1 ELL2 ENG F11R F5 FBP1 FBXL5 FCMR FGD3 FGD4 FGR FMNL3 FUCA1 GALM GAS7 GBP3 GHRL GNAI1 GNG2 GPR34 GPR82
GUSB H2AC6 H6PD HBEGF HCK HIC1 HIPK2 HIVEP3 HLX HPD HSPE1P18 ICAM1 IFFO1 IRF1 ITGAM ITGAX ITGB2 ITGB7 ITM2B JAK2 JAML KCNE3 KCNK17 KCTD12 KIAA0513
LAMB3 LFNG LHX2 LILRA3 LILRA5 LILRB2 LOXL3 LRG1 LRRC25 LSP1 LTB4R LYN MAPKAPK2 MCEMP1 MEGF9 MGAM MOV10 MPEG1 MPZL3 MR1 MVP MX2 MYD88 NCF1 NCF1B
NCF1C NCF2 NCOA3 NFAM1 NLRC4 NRP1 OGFRL1 OLFM4 P2RY13 PAK1 PCTP PDLIM5 PGD PHLDA1 PIK3CG PIK3R5 PIM1 PLAAT4 PLB1 PLCB2 PLEK PLEKHO2 POLD4 POR PPARD
PPFIA4 PPP1R16B PRDM1 PRMT2 PROS1 PTGES PTGS1 PTP4A3 PXN RAB31 RAB3C RASGRP4 RCBTB2 RCSD1 RGS2 S100A9 SAMHD1 SASH3 SCPEP1 SELL SELP SEMA6B SERPINB1 SESN3 SFXN5
SH3BP2 SH3RF1 SIGLEC16 SIGLEC7 SIN3B SIRPA SIRPB1 SIRPD SLA SLC2A5 SLC36A1 SLC44A1 SLC9A3 SLCO5A1 SMOX SNN SNX18 SOCS3 SPECC1 SPINDOC SRCIN1 SUCNR1 TBXAS1 TEP1 TGM5
THEMIS2 TIMP1 TIPE2 TLR1 TMEM154 TMEM63A TMEM92 TNFAIP2 TNFRSF10D TNNI2 TPP1 TRAF3IP3 TREM1 TRIM22 TRIM38 TSPAN14 UBA7 UBE2J1 VSIG4 VSIR WASH2P WSB1 ZBTB47 ZNF385A ZNF467

Down-regulated or lower (250):
AARS1, ABCC4, AC004381.8, ADAMTS1, ADGRA3, AEN, AFF2, AFF3, AGAP7P, AHNAK, AK4, ALDH5A1, ALS2, ANKRD13B, ANKRD18A, ANKRD27, ARHGAP23, ARL4C, ASIC1, ASNS, ATF3, ATF5, B4GALT2, BAHCC1, BATF3,
BCAT1, BCL11A, BCL11B, BCL2, BHLHE22, BIN1, BLMH, C1QA, C4orf46, CA2, CA8, CAMLG, CCDC86, CCR8, CDC45, CDCA7, CDH24, CDK6, CDT1, CEP68, CHAC1, CHST11, CMSS1, CNKSR2, CNOT12,
COL5A1, COLGALT2, CPT1A, CRIM1, CRTC3, CST7, CTIF, CXXC5, DDN, DEPDC7, DEPTOR, DGKG, DSCC1, DST, DUSP3, DUSP5P1, EBF3, EEF1E1, EEIG2, EIF2B3, EIF4EBP1, EMILIN2, EPHA8, ESYT1, ETV4,
FKBP5, FUT7, FZD3, GALNT14, GARNL3, GARS1, GATA2, GCSH, GEMIN5, GLUL, GNA15, GNB1L, GPD1L, GPR85, GPT2, GRB10, GRPEL2, HEBP1, HES1, HLTF, HS6ST1, IARS1, IFT57, IGSF9B, IKZF2,
IKZF3, IL5RA, IL9R, IMMP2L, INKA1, INSR, INTS13, IPO4, IRX3, ITPR3, JAG1, JPH1, KATNB1, KCNH2, KDSR, LARP1B, LAT, LDLRAD3, LONP1, LONRF2, LONRF3, LPL, LRP3, LRRC8C, MAP7,
MCTP2, MGAT3, MLC1, MND1, MRPS2, MTHFD1L, MTHFD2, MTSS2, MYB, MYC, MZB1, NARS2, NFIA, NLE1, NOB1, NOG, NOLC1, NPAS1, NR2F2, NT5DC3, NUCB2, OAF, OBSCN, OSBPL5, P2RY8,
PA2G4, PALM2AKAP2, PALS2, PAQR5, PCK2, PDCD2L, PDE4A, PDK1, PEX5, PFKM, PGBD5, PHF7, PHGDH, PIEZO1, PKD1P6, PLCG1, PLXND1, POLR1E, POLR3G, PPAT, PRMT3, PRPS2, PRRT4, PRSS57, PSAT1,
PSMG1, PUS7, PWP1, PYCR1, QPRT, RAB7B, RAC3, RASAL2, RFTN1, RHEX, RP11-330H6.5, RP11-704M14.2, RP5-862P8.2, RRP1B, SACS, SEMA3G, SERINC5, SERPINB10, SERPINB2, SERPINB8, SESN2, SHMT2, SLC16A1, SLC17A9, SLC1A4,
SLC27A2, SLC38A5, SLC39A14, SLC43A1, SLC45A3, SLC7A1, SLC7A5, SLCO4A1, SORD, SPATA13, SPNS3, SPON2, SPRY4, SPTBN2, SSX2IP, ST6GAL1, ST6GALNAC4, STARD9, STK39, SUN1, SYNGAP1, SYNGR1, TAF4B, TBC1D4, TCFL5,
TENT5C, TERT, TEX15, TFDP2, TMEM268, TNFRSF13C, TNFRSF8, TNRC18, TRAC, TRAP1, TRIB3, TUBE1, TXLNG, UGT2B11, UNC5B, VEGFA, VIM, VLDLR, WDR35, WT1, YBX3, ZBTB16, ZDHHC9, ZHX3, ZNF598

Study: GSE93996
